Palmatine (chloride)_HEC-1-A
Homo sapiens, Harmonizome dataset Tahoe Therapeutics Tahoe 100M Perturbation Atlas

Palmatine (chloride) perturbation in HEC-1-A cell line (Tahoe Therapeutics)

Set type: drug perturbation
Association: gene-drug perturbation associations by differential expression of gene following drug perturbation
Measurement: gene expression by RNA-seq

Increased expression (100):
- DCBLD2 (discoidin, CUB and LCCL domain containing 2)
- ASPH (aspartate beta-hydroxylase)
- ALCAM (activated leukocyte cell adhesion molecule)
- GAPDH (glyceraldehyde-3-phosphate dehydrogenase)
- HSP90AA1 (heat shock protein 90 alpha family class A member 1)
- SMC4 (structural maintenance of chromosomes 4)
- OSBPL10 (oxysterol binding protein like 10)
- SVIL (supervillin)
- IMMP2L (inner mitochondrial membrane peptidase subunit 2)
- SIPA1L3 (signal induced proliferation associated 1 like 3)
- MACROD2 (mono-ADP ribosylhydrolase 2)
- PSD3 (pleckstrin and Sec7 domain containing 3)
- TPM4 (tropomyosin 4)
- VCL (vinculin)
- HNRNPA2B1 (heterogeneous nuclear ribonucleoprotein A2/B1)
- LAMC2 (laminin subunit gamma 2)
- HMGA2 (high mobility group AT-hook 2)
- PAX8 (paired box 8)
- WWC1 (WW and C2 domain containing 1)
- CD44 (CD44 molecule (IN blood group))
- FLNA (filamin A)
- RAD51B (RAD51 paralog B)
- ITGB8 (integrin subunit beta 8)
- TOP2A (DNA topoisomerase II alpha)
- TRIO (trio Rho guanine nucleotide exchange factor)
- ASAP2 (ArfGAP with SH3 domain, ankyrin repeat and PH domain 2)
- WWOX (WW domain containing oxidoreductase)
- ANXA3 (annexin A3)
- PRELID2 (PRELI domain containing 2)
- TBC1D5 (TBC1 domain family member 5)
- ITGA6 (integrin subunit alpha 6)
- ERBIN (erbb2 interacting protein)
- SEPTIN9 (septin 9)
- ATXN1 (ataxin 1)
- UACA (uveal autoantigen with coiled-coil domains and ankyrin repeats)
- ZBTB20 (zinc finger and BTB domain containing 20)
- RFC3 (replication factor C subunit 3)
- LAMA4 (laminin subunit alpha 4)
- SMURF2 (SMAD specific E3 ubiquitin protein ligase 2)
- CSNK1A1 (casein kinase 1 alpha 1)
- AGAP1 (ArfGAP with GTPase domain, ankyrin repeat and PH domain 1)
- RBMS3 (RNA binding motif single stranded interacting protein 3)
- BRIP1 (BRCA1 interacting DNA helicase 1)
- MT2A (metallothionein 2A)
- SMAD3 (SMAD family member 3)
- ECT2 (epithelial cell transforming 2)
- LPP (LIM domain containing preferred translocation partner in lipoma)
- EGFR (epidermal growth factor receptor)
- SH3KBP1 (SH3 domain containing kinase binding protein 1)
- ABCC3 (ATP binding cassette subfamily C member 3)
- AXL (AXL receptor tyrosine kinase)
- SMYD3 (SET and MYND domain containing 3)
- DIAPH3 (diaphanous related formin 3)
- ANKRD36 (ankyrin repeat domain 36)
- TEAD1 (TEA domain transcription factor 1)
- ACTG1 (actin gamma 1)
- NRIP1 (nuclear receptor interacting protein 1)
- MACF1 (microtubule actin crosslinking factor 1)
- ZFP36L1 (ZFP36 like 1 zinc finger CCCH-type)
- PCSK5 (proprotein convertase subtilisin/kexin type 5)
- INTS6 (integrator complex subunit 6)
- MKI67 (marker of proliferation Ki-67)
- LRBA (LPS responsive beige-like anchor protein)
- ANXA2 (annexin A2)
- SEMA3C (semaphorin 3C)
- AEBP2 (AE binding protein 2)
- EZR (ezrin)
- ACTN4 (actinin alpha 4)
- NCEH1 (neutral cholesterol ester hydrolase 1)
- MPRIP (myosin phosphatase Rho interacting protein)
- FHIT (fragile histidine triad diadenosine triphosphatase)
- LRRFIP1 (LRR binding FLII interacting protein 1)
- DLC1 (DLC1 Rho GTPase activating protein)
- BICD1 (BICD cargo adaptor 1)
- MBNL1 (muscleblind like splicing regulator 1)
- CEP128 (centrosomal protein 128)
- NAALADL2 (N-acetylated alpha-linked acidic dipeptidase like 2)
- SSH2 (slingshot protein phosphatase 2)
- UBASH3B (ubiquitin associated and SH3 domain containing B)
- RHEX (regulator of hemoglobinization and erythroid cell expansion)
- MMS22L (MMS22 like, DNA repair protein)
- MACC1 (MET transcriptional regulator MACC1)
- PRKDC (protein kinase, DNA-activated, catalytic subunit)
- POTEF (POTE ankyrin domain family member F)
- PMEPA1 (prostate transmembrane protein, androgen induced 1)
- ITGA3 (integrin subunit alpha 3)
- SKAP2 (src kinase associated phosphoprotein 2)
- ENO1 (enolase 1)
- TMTC2 (transmembrane O-mannosyltransferase targeting cadherins 2)
- PATJ (PATJ crumbs cell polarity complex component)
- CHST15 (carbohydrate sulfotransferase 15)
- ANLN (anillin, actin binding protein)
- RUNX1 (RUNX family transcription factor 1)
- DIAPH1 (diaphanous related formin 1)
- PCNX4 (pecanex 4)
- HIVEP2 (HIVEP zinc finger 2)
- BPTF (bromodomain PHD finger transcription factor)
- HERC4 (HECT and RLD domain containing E3 ubiquitin protein ligase 4)
- UTRN (utrophin)
- EIF4G3 (eukaryotic translation initiation factor 4 gamma 3)

Decreased expression (100):
HSPA5, HSP90B1, RPS6, GOLGA4, TMSB4X, RPL23, P4HB, MATR3, ZNF292, NDRG1, SEC24D, KDM3A, ANKRD10, RPL19, EEF2, RPS19, RPL26, NPM1, PPP1R15A, PDIA3, RPL35, CLINT1, PTMA, RPL13A, RPS27,
EWSR1, RPL34, CAMTA1, UGCG, RPL17-C18orf32, RPL32, HDLBP, RPS21, CALR, GARS1, PDIA5, EIF1, RPLP2, EEF1A1, PPP2R2A, B2M, USP3, DNAJC3, RPL4, APP, IGFBP3, RPS23, H1-0, NIBAN1, BHLHE40,
RNF145, CANX, RPL3, RSL1D1, SBF2, RPS8, NOP53, ITPR3, RPL14, SEC63, EIF3A, RPL8, FOXJ3, ELF3, NR1D2, RPL18, CFDP1, AUH, RPL12, COPB2, RSRC2, RPL28, PDIA4, COG5, HYOU1,
RPL36, DNAJC25, ACBD3, CSDE1, PDIA6, CLIP2, RLF, TRAM1, PRRC1, RRBP1, FXR1, NDFIP1, WDR45B, NAMPT, EIF2S3, RPS13, PJA2, PIK3C2A, SEC61A1, ELP2, GOLGA2, RAD23B, PPP2CA, GPCPD1, GFPT1
